Set: Futibatinib_KATO III
Species: Homo sapiens
Database: Harmonizome dataset Tahoe Therapeutics Tahoe 100M Perturbation Atlas
Description: Futibatinib perturbation in KATO III cell line (Tahoe Therapeutics)
Set type: drug perturbation
Association: gene-drug perturbation associations by differential expression of gene following drug perturbation
Measurement: gene expression by RNA-seq

Increased expression (100):
- FTH1 (ferritin heavy chain 1)
- FTL (ferritin light chain)
- NDRG1 (N-myc downstream regulated 1)
- AREG (amphiregulin)
- HSP90AA1 (heat shock protein 90 alpha family class A member 1)
- LOC102724023 (glutamine amidotransferase class 1 domain containing 3B)
- TPT1 (tumor protein, translationally-controlled 1)
- RPS3 (ribosomal protein S3)
- KLHL29 (kelch like family member 29)
- ATF5 (activating transcription factor 5)
- RPL9 (ribosomal protein L9)
- RPS6 (ribosomal protein S6)
- RPL23 (ribosomal protein L23)
- RPLP1 (ribosomal protein lateral stalk subunit P1)
- HSPA5 (heat shock protein family A (Hsp70) member 5)
- AGAP1 (ArfGAP with GTPase domain, ankyrin repeat and PH domain 1)
- LCN2 (lipocalin 2)
- ANKRD11 (ankyrin repeat domain 11)
- EIF1 (eukaryotic translation initiation factor 1)
- RPS8 (ribosomal protein S8)
- NUPR1 (nuclear protein 1, transcriptional regulator)
- CMIP (c-Maf inducing protein)
- TMSB10 (thymosin beta 10)
- RPL13A (ribosomal protein L13a)
- TAF15 (TATA-box binding protein associated factor 15)
- S100P (S100 calcium binding protein P)
- HLA-A (major histocompatibility complex, class I, A)
- INTS6 (integrator complex subunit 6)
- RPS12 (ribosomal protein S12)
- RPL26 (ribosomal protein L26)
- RPL37A (ribosomal protein L37a)
- MORF4L2 (mortality factor 4 like 2)
- BRD4 (bromodomain containing 4)
- CBX4 (chromobox 4)
- HERPUD1 (homocysteine inducible ER protein with ubiquitin like domain 1)
- HKDC1 (hexokinase domain containing 1)
- GULP1 (GULP PTB domain containing engulfment adaptor 1)
- HM13 (histocompatibility minor 13)
- LMNA (lamin A/C)
- RPS17 (ribosomal protein S17)
- RBM39 (RNA binding motif protein 39)
- P4HB (prolyl 4-hydroxylase subunit beta)
- ANKRD12 (ankyrin repeat domain 12)
- MMP24OS (MMP24 opposite strand)
- CPEB4 (cytoplasmic polyadenylation element binding protein 4)
- ENO2 (enolase 2)
- RUNX1 (RUNX family transcription factor 1)
- SEC61G (SEC61 translocon subunit gamma)
- USP36 (ubiquitin specific peptidase 36)
- ATXN1 (ataxin 1)
- SLC38A1 (solute carrier family 38 member 1)
- PMM2 (phosphomannomutase 2)
- WSB1 (WD repeat and SOCS box containing 1)
- SOX4 (SRY-box transcription factor 4)
- PTMA (prothymosin alpha)
- CADPS2 (calcium dependent secretion activator 2)
- HSPA8 (heat shock protein family A (Hsp70) member 8)
- CUX1 (cut like homeobox 1)
- ATF4 (activating transcription factor 4)
- DNAJC3 (DnaJ heat shock protein family (Hsp40) member C3)
- RPS19 (ribosomal protein S19)
- KDELR1 (KDEL endoplasmic reticulum protein retention receptor 1)
- LAMB3 (laminin subunit beta 3)
- SLC9A1 (solute carrier family 9 member A1)
- RPL34 (ribosomal protein L34)
- RPL18 (ribosomal protein L18)
- LURAP1L (leucine rich adaptor protein 1 like)
- KLF5 (KLF transcription factor 5)
- RPL30 (ribosomal protein L30)
- NFAT5 (nuclear factor of activated T cells 5)
- MINDY2 (MINDY lysine 48 deubiquitinase 2)
- HLA-B (major histocompatibility complex, class I, B)
- UQCRB (ubiquinol-cytochrome c reductase binding protein)
- IGF2 (insulin like growth factor 2)
- EEF1G (eukaryotic translation elongation factor 1 gamma)
- LUC7L3 (LUC7 like 3 pre-mRNA splicing factor)
- OFD1 (OFD1 centriole and centriolar satellite protein)
- IER3 (immediate early response 3)
- JUP (junction plakoglobin)
- TMEM258 (transmembrane protein 258)
- AUTS2 (activator of transcription and developmental regulator AUTS2)
- PRG2 (proteoglycan 2, pro eosinophil major basic protein)
- BSDC1 (BSD domain containing 1)
- NEDD4L (NEDD4 like E3 ubiquitin protein ligase)
- LARP1B (La ribonucleoprotein 1B)
- RPL36 (ribosomal protein L36)
- TOP1 (DNA topoisomerase I)
- PABPN1 (poly(A) binding protein nuclear 1)
- RBM25 (RNA binding motif protein 25)
- EYA2 (EYA transcriptional coactivator and phosphatase 2)
- BACE2 (beta-secretase 2)
- SRRM2 (serine/arginine repetitive matrix 2)
- UNC5B (unc-5 netrin receptor B)
- ERN1 (endoplasmic reticulum to nucleus signaling 1)
- CTBP2 (C-terminal binding protein 2)
- PRAG1 (PEAK1 related, kinase-activating pseudokinase 1)
- RPL27 (ribosomal protein L27)
- CDK5RAP3 (CDK5 regulatory subunit associated protein 3)
- GNAS (GNAS complex locus)
- PPP1R10 (protein phosphatase 1 regulatory subunit 10)

Decreased expression (100):
CEACAM5, CEACAM6, NPSR1, CTNNB1, PDIA3, GMDS, KRT18, GAPDH, FAT1, ANXA2, EZR, POTEF, HSP90B1, TMEM123, ITGA6, EMP1, CEMIP, YWHAZ, GPRC5A, S100A6, AHR, HSD17B12, SPTBN1, KRT8, S100A10,
SCD, HSP90AB1, EHBP1, ADAM9, INSIG1, LYZ, IQGAP1, ANLN, DSG2, ATP1B1, TNFRSF21, CD46, SAMD12, CALR, FOS, PDIA6, HMGCS1, CALM2, B2M, TBL1XR1, TAX1BP1, MAML2, STAT1, LPP, PLS1,
SLC7A11, CLTC, ABHD2, ROCK2, PARP14, ARHGEF12, TMC5, ACSL3, TNIK, ASPH, GPX2, CD2AP, KRT19, TOP2A, MBNL2, ECT2, TRAK1, CYSTM1, PTPRK, XPO1, EIF4G1, EPCAM, SIK3, ACACA, PLSCR1,
CDK6, PRSS3, LMO7, PRKDC, GDA, MUC17, CD55, FDFT1, AGR2, MYADM, TUBA1B, SYNE2, PTBP3, ITGB1, SERPINB1, GOLGA4, TPM4, USP9X, TRAM1, ETNK1, ACTG1, COBL, YAP1, BAIAP2L1, MKI67
